Organism: Homo sapiens
Source: Harmonizome dataset Tahoe Therapeutics Tahoe 100M Perturbation Atlas
Set type: drug perturbation
Association: gene-drug perturbation associations by differential expression of gene following drug perturbation
Measurement: gene expression by RNA-seq

Increased expression (100):
HSP90AB1, VIM, HSP90B1, MYH9, ANKRD1, CALR, ENO1, CD44, LDHA, EEF2, EEF1A1, HSPA5, SFTPA2, APLP2, NDRG1, TRIO, ASPH, IER3, STC1, SQSTM1, RPS12, PGK1, BNIP3, MACF1, TPT1,
RPS6, P4HB, RPS3, DST, VEGFA, MT2A, B2M, CANX, RPS8, FTL, HSP90AA1, RPL23, PKM, AKAP12, SPAG9, RPLP2, AGAP1, IGFBP3, NAP1L1, KCNMA1, RPL37A, PPP1R15A, GAPDH, ZSWIM6, CDH13,
NAV2, AKAP13, LRRFIP1, SDC4, PLIN2, TANC2, EEF1G, RPS13, PABPC1, GOLGB1, EXT1, RPL7A, RPL26, HLA-A, ABTB2, HSPD1, PLOD2, KTN1, SERPINE1, UBC, LAMP2, OSBPL8, EPB41L2, COL5A1, GBE1,
RPL5, TIMP2, EFNA5, SMG1, JARID2, HDAC9, RACK1, PTMA, P4HA1, TMSB4X, HLA-B, SDK1, EIF3A, BIRC3, STC2, RPS17, C3, RPS24, SEPTIN9, FMNL2, FLNB, INSIG1, RPL3, IQCJ-SCHIP1, CITED2

Decreased expression (100):
- DCBLD2 (discoidin, CUB and LCCL domain containing 2)
- FN1 (fibronectin 1)
- NAMPT (nicotinamide phosphoribosyltransferase)
- BICC1 (BicC family RNA binding protein 1)
- FRMD4A (FERM domain containing 4A)
- PHLDB2 (pleckstrin homology like domain family B member 2)
- HIF1A (hypoxia inducible factor 1 subunit alpha)
- GLIS3 (GLIS family zinc finger 3)
- KYNU (kynureninase)
- FNDC3B (fibronectin type III domain containing 3B)
- RIGI (RNA sensor RIG-I)
- SMAD3 (SMAD family member 3)
- VCL (vinculin)
- ELL2 (elongation factor for RNA polymerase II 2)
- EDIL3 (EGF like and discoidin domains 3)
- MARCKS (myristoylated alanine rich protein kinase C substrate)
- RBM39 (RNA binding motif protein 39)
- TENT5A (terminal nucleotidyltransferase 5A)
- TFPI (tissue factor pathway inhibitor)
- SOD2 (superoxide dismutase 2)
- NR3C1 (nuclear receptor subfamily 3 group C member 1)
- NABP1 (nucleic acid binding protein 1)
- OSMR (oncostatin M receptor)
- PARP14 (poly(ADP-ribose) polymerase family member 14)
- THBS1 (thrombospondin 1)
- PTPN12 (protein tyrosine phosphatase non-receptor type 12)
- BCAR3 (BCAR3 adaptor protein, NSP family member)
- PAPPA (pappalysin 1)
- WTAP (WT1 associated protein)
- NT5C2 (5'-nucleotidase, cytosolic II)
- IFIT3 (interferon induced protein with tetratricopeptide repeats 3)
- ZFAND3 (zinc finger AN1-type containing 3)
- CDK17 (cyclin dependent kinase 17)
- RNF213 (ring finger protein 213)
- GNAS (GNAS complex locus)
- PNISR (PNN interacting serine and arginine rich protein)
- EHBP1 (EH domain binding protein 1)
- PLSCR1 (phospholipid scramblase 1)
- RTN4 (reticulon 4)
- MARCHF6 (membrane associated ring-CH-type finger 6)
- NCOA7 (nuclear receptor coactivator 7)
- TNS3 (tensin 3)
- DIAPH3 (diaphanous related formin 3)
- FAM20C (FAM20C golgi associated secretory pathway kinase)
- UGCG (UDP-glucose ceramide glucosyltransferase)
- OGA (O-GlcNAcase)
- WSB1 (WD repeat and SOCS box containing 1)
- ZNFX1 (zinc finger NFX1-type containing 1)
- RUNX2 (RUNX family transcription factor 2)
- PMP22 (peripheral myelin protein 22)
- KLF7 (KLF transcription factor 7)
- TRIP12 (thyroid hormone receptor interactor 12)
- DENND5A (DENN domain containing 5A)
- IFI6 (interferon alpha inducible protein 6)
- SMURF2 (SMAD specific E3 ubiquitin protein ligase 2)
- NF1 (neurofibromin 1)
- BRWD3 (bromodomain and WD repeat domain containing 3)
- POLR2A (RNA polymerase II subunit A)
- STAT1 (signal transducer and activator of transcription 1)
- TRPC4AP (transient receptor potential cation channel subfamily C member 4 associated protein)
- ZC3HAV1 (zinc finger CCCH-type containing, antiviral 1)
- FAM3C (FAM3 metabolism regulating signaling molecule C)
- EIF2AK2 (eukaryotic translation initiation factor 2 alpha kinase 2)
- TOP2A (DNA topoisomerase II alpha)
- PALLD (palladin, cytoskeletal associated protein)
- LPP (LIM domain containing preferred translocation partner in lipoma)
- NRP1 (neuropilin 1)
- ITGB1 (integrin subunit beta 1)
- IFI16 (interferon gamma inducible protein 16)
- MX1 (MX dynamin like GTPase 1)
- TNNC1 (troponin C1, slow skeletal and cardiac type)
- KIF4A (kinesin family member 4A)
- ITCH (itchy E3 ubiquitin protein ligase)
- ARID1B (AT-rich interaction domain 1B)
- N4BP2L2 (NEDD4 binding protein 2 like 2)
- PHIP (PHIP subunit of CUL4-Ring ligase complex)
- ZNF644 (zinc finger protein 644)
- XAF1 (XIAP associated factor 1)
- VMP1 (vacuole membrane protein 1)
- DDX60L (DExD/H-box 60 like)
- SP100 (SP100 nuclear body protein)
- EPSTI1 (epithelial stromal interaction 1)
- ATP13A3 (ATPase 13A3)
- MX2 (MX dynamin like GTPase 2)
- NEK7 (NIMA related kinase 7)
- CCNL1 (cyclin L1)
- QKI (QKI, KH domain containing RNA binding)
- STRN3 (striatin 3)
- SENP6 (SUMO specific peptidase 6)
- RASA2 (RAS p21 protein activator 2)
- NTN4 (netrin 4)
- ZBTB38 (zinc finger and BTB domain containing 38)
- VCAN (versican)
- TRIM22 (tripartite motif containing 22)
- HDAC8 (histone deacetylase 8)
- ASPM (assembly factor for spindle microtubules)
- B4GALT5 (beta-1,4-galactosyltransferase 5)
- DCBLD1 (discoidin, CUB and LCCL domain containing 1)
- ZNF292 (zinc finger protein 292)
- TFG (trafficking from ER to golgi regulator)

Gene list: Brivudine_SNU-423
Brivudine perturbation in SNU-423 cell line (Tahoe Therapeutics)
